Organism: Homo sapiens
Source: Harmonizome dataset Tahoe Therapeutics Tahoe 100M Perturbation Atlas
Set type: drug perturbation
Association: gene-drug perturbation associations by differential expression of gene following drug perturbation
Measurement: gene expression by RNA-seq

Increased expression (100):
- FN1 (fibronectin 1)
- PLOD2 (procollagen-lysine,2-oxoglutarate 5-dioxygenase 2)
- FNDC3B (fibronectin type III domain containing 3B)
- EXT1 (exostosin glycosyltransferase 1)
- CANX (calnexin)
- CDH13 (cadherin 13)
- ITGA2 (integrin subunit alpha 2)
- HSP90AB1 (heat shock protein 90 alpha family class B member 1)
- COL6A3 (collagen type VI alpha 3 chain)
- ITGB1 (integrin subunit beta 1)
- HIVEP2 (HIVEP zinc finger 2)
- PLEC (plectin)
- TRIO (trio Rho guanine nucleotide exchange factor)
- MYH9 (myosin heavy chain 9)
- HNRNPA2B1 (heterogeneous nuclear ribonucleoprotein A2/B1)
- CALR (calreticulin)
- CXCL8 (C-X-C motif chemokine ligand 8)
- ZBTB38 (zinc finger and BTB domain containing 38)
- STAT1 (signal transducer and activator of transcription 1)
- P4HB (prolyl 4-hydroxylase subunit beta)
- PPP1R15A (protein phosphatase 1 regulatory subunit 15A)
- WWTR1 (WW domain containing transcription regulator 1)
- PTK2 (protein tyrosine kinase 2)
- SOD2 (superoxide dismutase 2)
- SPOCK1 (SPARC (osteonectin), cwcv and kazal like domains proteoglycan 1)
- FAM107B (family with sequence similarity 107 member B)
- FAT1 (FAT atypical cadherin 1)
- ST3GAL1 (ST3 beta-galactoside alpha-2,3-sialyltransferase 1)
- GFPT2 (glutamine--fructose-6-phosphate transaminase 2)
- DCBLD2 (discoidin, CUB and LCCL domain containing 2)
- POSTN (periostin)
- IL6ST (interleukin 6 cytokine family signal transducer)
- ECE1 (endothelin converting enzyme 1)
- HSPA8 (heat shock protein family A (Hsp70) member 8)
- SMAD3 (SMAD family member 3)
- NAV2 (neuron navigator 2)
- MYO10 (myosin X)
- RIGI (RNA sensor RIG-I)
- ZSWIM6 (zinc finger SWIM-type containing 6)
- YWHAZ (tyrosine 3-monooxygenase/tryptophan 5-monooxygenase activation protein zeta)
- MACF1 (microtubule actin crosslinking factor 1)
- BNIP3L (BCL2 interacting protein 3 like)
- SPTBN1 (spectrin beta, non-erythrocytic 1)
- APP (amyloid beta precursor protein)
- NFATC2 (nuclear factor of activated T cells 2)
- SQSTM1 (sequestosome 1)
- MLF1 (myeloid leukemia factor 1)
- PARP14 (poly(ADP-ribose) polymerase family member 14)
- LAMC1 (laminin subunit gamma 1)
- GOLGB1 (golgin B1)
- SHB (SH2 domain containing adaptor protein B)
- CD44 (CD44 molecule (IN blood group))
- VEGFA (vascular endothelial growth factor A)
- EIF4G1 (eukaryotic translation initiation factor 4 gamma 1)
- EEF1A1 (eukaryotic translation elongation factor 1 alpha 1)
- RND3 (Rho family GTPase 3)
- CLIC4 (CLIC family member 4)
- EGFR (epidermal growth factor receptor)
- STC1 (stanniocalcin 1)
- NFKBIZ (NFKB inhibitor zeta)
- ICAM1 (intercellular adhesion molecule 1)
- NFE2L1 (NFE2 like bZIP transcription factor 1)
- VMP1 (vacuole membrane protein 1)
- CTNNA1 (catenin alpha 1)
- ASAP1 (ArfGAP with SH3 domain, ankyrin repeat and PH domain 1)
- HSP90B1 (heat shock protein 90 beta family member 1)
- ATXN1 (ataxin 1)
- CALU (calumenin)
- KCNMA1 (potassium calcium-activated channel subfamily M alpha 1)
- MAP4K4 (mitogen-activated protein kinase kinase kinase kinase 4)
- SEPTIN9 (septin 9)
- IQGAP1 (IQ motif containing GTPase activating protein 1)
- HDAC9 (histone deacetylase 9)
- ALCAM (activated leukocyte cell adhesion molecule)
- GRB10 (growth factor receptor bound protein 10)
- YEATS2 (YEATS domain containing 2)
- HSP90AA1 (heat shock protein 90 alpha family class A member 1)
- NHS (NHS actin remodeling regulator)
- AHNAK (AHNAK nucleoprotein)
- LDHA (lactate dehydrogenase A)
- ARIH1 (ariadne RBR E3 ubiquitin protein ligase 1)
- DYNC1H1 (dynein cytoplasmic 1 heavy chain 1)
- ASPH (aspartate beta-hydroxylase)
- SLC4A7 (solute carrier family 4 member 7)
- AGO2 (argonaute RISC catalytic component 2)
- NKAIN3 (sodium/potassium transporting ATPase interacting 3)
- JAG1 (jagged canonical Notch ligand 1)
- VPS13B (vacuolar protein sorting 13 homolog B)
- PRKDC (protein kinase, DNA-activated, catalytic subunit)
- SP100 (SP100 nuclear body protein)
- KIAA1217 (KIAA1217)
- ARRDC3 (arrestin domain containing 3)
- ANXA2 (annexin A2)
- APLP2 (amyloid beta precursor like protein 2)
- SVIL (supervillin)
- BRD2 (bromodomain containing 2)
- FTH1 (ferritin heavy chain 1)
- CLTC (clathrin heavy chain)
- HSPA5 (heat shock protein family A (Hsp70) member 5)
- SDCBP (syndecan binding protein)

Decreased expression (100):
- TIMP3 (TIMP metallopeptidase inhibitor 3)
- NDRG1 (N-myc downstream regulated 1)
- COL1A1 (collagen type I alpha 1 chain)
- VIM (vimentin)
- SPARC (secreted protein acidic and cysteine rich)
- TMSB10 (thymosin beta 10)
- IGFBP3 (insulin like growth factor binding protein 3)
- GAPDH (glyceraldehyde-3-phosphate dehydrogenase)
- COL1A2 (collagen type I alpha 2 chain)
- FTL (ferritin light chain)
- MT2A (metallothionein 2A)
- SERPINE1 (serpin family E member 1)
- RPL35A (ribosomal protein L35a)
- TGFBI (transforming growth factor beta induced)
- PSD3 (pleckstrin and Sec7 domain containing 3)
- IER3 (immediate early response 3)
- TMEM158 (transmembrane protein 158)
- ACTG1 (actin gamma 1)
- HLA-B (major histocompatibility complex, class I, B)
- ADAMTS6 (ADAM metallopeptidase with thrombospondin type 1 motif 6)
- TPT1 (tumor protein, translationally-controlled 1)
- F3 (coagulation factor III, tissue factor)
- CALD1 (caldesmon 1)
- S100A9 (S100 calcium binding protein A9)
- EIF1 (eukaryotic translation initiation factor 1)
- S100A6 (S100 calcium binding protein A6)
- LGALS1 (galectin 1)
- RPS6 (ribosomal protein S6)
- PTMA (prothymosin alpha)
- RPL28 (ribosomal protein L28)
- S100A10 (S100 calcium binding protein A10)
- GARS1 (glycyl-tRNA synthetase 1)
- LOX (lysyl oxidase)
- RPS8 (ribosomal protein S8)
- CADM1 (cell adhesion molecule 1)
- MT1X (metallothionein 1X)
- MARCKS (myristoylated alanine rich protein kinase C substrate)
- IFI6 (interferon alpha inducible protein 6)
- CAVIN1 (caveolae associated protein 1)
- ITGA5 (integrin subunit alpha 5)
- RPL37A (ribosomal protein L37a)
- UQCRB (ubiquinol-cytochrome c reductase binding protein)
- ABI3BP (ABI family member 3 binding protein)
- HLA-A (major histocompatibility complex, class I, A)
- RPL11 (ribosomal protein L11)
- GNAS (GNAS complex locus)
- SERPINE2 (serpin family E member 2)
- RPS11 (ribosomal protein S11)
- ENO2 (enolase 2)
- RPS24 (ribosomal protein S24)
- RPS12 (ribosomal protein S12)
- RPL36 (ribosomal protein L36)
- RPS27A (ribosomal protein S27a)
- PFN1 (profilin 1)
- RPS19 (ribosomal protein S19)
- FAM162A (family with sequence similarity 162 member A)
- RPS13 (ribosomal protein S13)
- SH3BGRL3 (SH3 domain binding glutamate rich protein like 3)
- RPL31 (ribosomal protein L31)
- RPLP1 (ribosomal protein lateral stalk subunit P1)
- SRSF11 (serine and arginine rich splicing factor 11)
- RTN4 (reticulon 4)
- RPLP2 (ribosomal protein lateral stalk subunit P2)
- LAMB3 (laminin subunit beta 3)
- CYB5R3 (cytochrome b5 reductase 3)
- IFITM3 (interferon induced transmembrane protein 3)
- LMNA (lamin A/C)
- RPL32 (ribosomal protein L32)
- RPS21 (ribosomal protein S21)
- RPS3 (ribosomal protein S3)
- TPM4 (tropomyosin 4)
- RPS14 (ribosomal protein S14)
- CALM1 (calmodulin 1)
- RPL8 (ribosomal protein L8)
- NPEPPS (aminopeptidase puromycin sensitive)
- ATP13A3 (ATPase 13A3)
- VDAC1 (voltage dependent anion channel 1)
- ATF4 (activating transcription factor 4)
- RPL37 (ribosomal protein L37)
- RPS16 (ribosomal protein S16)
- RPS25 (ribosomal protein S25)
- ZMYND8 (zinc finger MYND-type containing 8)
- RPS29 (ribosomal protein S29)
- ABCA1 (ATP binding cassette subfamily A member 1)
- CAP1 (cyclase associated actin cytoskeleton regulatory protein 1)
- RPS23 (ribosomal protein S23)
- RPL19 (ribosomal protein L19)
- RACK1 (receptor for activated C kinase 1)
- TMEM165 (transmembrane protein 165)
- POTEF (POTE ankyrin domain family member F)
- RPL9 (ribosomal protein L9)
- INHBA (inhibin subunit beta A)
- RPL26 (ribosomal protein L26)
- ARL4C (ARF like GTPase 4C)
- ZFP36L1 (ZFP36 like 1 zinc finger CCCH-type)
- RPS20 (ribosomal protein S20)
- RPL34 (ribosomal protein L34)
- OXR1 (oxidation resistance 1)
- SLC38A2 (solute carrier family 38 member 2)
- PGK1 (phosphoglycerate kinase 1)

Gene list: Alpelisib_HS-578T
Alpelisib perturbation in HS-578T cell line (Tahoe Therapeutics)
